Organism: Homo sapiens
Source: Harmonizome dataset Carcinogenome Chemical Perturbation Carcinogenicity Signatures
Set type: small molecule perturbation
Association: gene-small molecule perturbation associations by differential expression of gene following small molecule perturbation
Measurement: gene expression by L1000 assay

Increased expression (158):
AGR2, PPARG, CASP2, ABHD4, SNAP25, MAP7, KDM5D, MEF2C, TSEN2, EIF1AY, HTR1F, TBX2, USP9Y, MTA2, ZFY, MDM4, SSR3, CNRIP1, CERK, SYN1, DAZ2, DDX3Y, CEPT1, TMEM156, SNAP91,
UTY, SRC, OLFM1, DMTF1, CASP10, POU2F1, ERCC4, PAF1, PDHA2, PTPRT, KLHL11, RBMY1J, RPAIN, SLC12A5, GABRA1, SYT1, MGAT4C, FSCN3, SPINK2, SENP7, BAG1, SLC25A20, NRCAM, KCNN3, EEF1A2,
CDKAL1, DMAP1, USP2, RGS7, TLR6, KRT20, PREB, RALGPS2, DENND2D, ACSBG2, RBFOX1, SYNPO2L, TAPT1, GUSB, AP1M2, CSAD, NIPSNAP3B, UPK2, ABHD18, WDR76, SCN3B, CARTPT, BRINP3, SCG3, HNRNPL,
NOS1AP, NRXN1, MTHFSD, THRAP3, GABRG2, GSTCD, MMP27, LAMC3, LIMD1, ATP1A3, ICAM2, COQ6, SLC4A5, SPINT4, PHACTR4, SLCO1C1, KCNJ10, KCNJ16, SMCP, P2RY4, ENTREP1, PIP5K1B, KPNA5, GABRB1, MYG1,
PHKG1, ZNF343, CNTN1, MAOA, STAT2, PCDHGA10, SLC17A7, TULP2, GDAP1, PGAP4, OR1D4, MMP26, VPS50, SHC2, DCAF10, HSPB3, NOL10, CDH12, EFCC1, ZNF345, ABCD2, SRSF6, AQP4, AHDC1, DNAJC4,
TBR1, KCNA3, ZC3HAV1, DAO, TAS2R4, ABCA6, IL13RA2, MBTD1, AKR1C3, GABBR2, ADAM21, ATP10B, HCRT, BMP10, EDDM3B, APLNR, LGALS13, NUTF2, SEC31B, CRYGB, PRKG1, P2RY1, ATOH1, DCN, INCENP,
CTAGE1, HMOX1, SH2B2, GNAT3, TNFRSF17, SLC5A6, SLC18A1, AMPH

Decreased expression (38):
CCNB2 PCNA KIF14 RNF167 DCK KRT14 RNF111 SNRPB LOC124905557 C1QBP SMC1A DDRGK1 KDM5C POLR2M GPR137B CENPB ATRN FPGS PUDP IDH3B RAB38 RAI1 TMED7 NSFL1C TMEM230
ANXA3 FKBP1C HEATR1 ITPA INTS14 ANPEP COL9A3 CD82 NIBAN1 MAP4K4 GPR183 LRRC59 NCOA4

Gene list: CRCGN016_MCF10A.WT.HP_24H:L19
atrazine 99.97 um perturbation at 24 h in MCF10A.WT.HP (Carcinogenome)
